Organism: Homo sapiens
Source: Enrichr library LINCS L1000 Chem Pert
Set type: genes differentially expressed after treatment with a drug or compound
Resource: https://clue.io/

Up-regulated or higher (32):
RXRA, EFEMP1, FGFR3, TSC22D3, BCL6, COL1A1, TLE4, ID2, SLC39A14, ATF3, MAPKAPK2, TKTL1, COL3A1, TLE1, PCNA, S100A8, EFHD1, PIK3R1, QPRT, MAOB, GBP2, ASS1, LMCD1, CDKN2A, KAZN,
RGS2, CKB, NAMPT, ID3, GLUL, HMOX1, CXCL5

Down-regulated or lower (83):
BEX1 FHL2 IGFBP6 ITPR1 CCL20 EGR2 TSPAN5 FLRT2 PHLDA2 CSNK1E KRT23 ETV5 PTPRN2 TFPI2 LIF PDGFA TM4SF1 AREG HBEGF AKAP12 RGS5 TGFBR2 GALNT6 SPP1 NET1
EREG LDLR ITGA6 P2RX5 DUSP4 MYC COTL1 MAFF MOAP1 EPHA2 NELL2 CXCL14 RGS10 CCL19 TCL1A CD52 FOSL1 RAB38 SLC43A3 DCBLD2 HES1 SYT1 TRIB2 EGR3 GDF15
LAMC2 PHLDA1 SFTPA2 DUSP6 ALDH1A3 SPRY4 SDC4 STX1A GPRC5A HMGA2 RAPGEF5 ENC1 DUSP5 IER3 SOX9 IGF2BP3 NAV3 FZD10 ANXA1 F3 NT5E LCK SNAP25 CDCP1 IER2
PTHLH STEAP1 RNF128 CHGB SMAGP ADORA2B FRMD4B TGFA

Gene set: LJP005 MCF10A 3H-PD-0325901-0.04
